Organism: Mus musculus
Source: PTMsigDB
Category: sites that change under a treatment, curated by PhosphoSitePlus

Proteins with sites that go up (4):
- Ikbkb (inhibitor of kappaB kinase beta): S181 up; S177 up; PMID 20710027, 16751795
- Rela (Rela proto-oncogene, NFKB subunit): S534 up; PMID 12672795, 20710027, 16751795
- Nfkbia (nuclear factor of kappa light polypeptide gene enhancer in B cells inhibitor, alpha): S32 up; PMID 12672795, 16751795
- Q60680: S176 up; S180 up

Signature: BACTERIAL INFECTION
